Organism: Homo sapiens
Source: Enrichr library LINCS L1000 Chem Pert Consensus Sigs
Set type: genes differentially expressed after treatment with a drug or compound
Resource: https://maayanlab.cloud/sigcom-lincs/#/Download

Up-regulated or higher (247):
SPINK4, PDLIM5, ADAM19, NFASC, ENPP2, ABL1, TCL1A, ARHGEF40, PCDH9, SPRY2, GLUD1, FGF9, DFFB, TSPAN1, KRT19, ZNF106, ESR1, COG2, UCK2, CAPN3, FCGBP, COX17, UGT2B28, SEPHS1, PBLD,
TNNT1, GATM, IFI6, SLC27A2, EIF4E2, LPXN, ALDOB, PTGIS, ADD3, RHOBTB1, ARL3, PRKAR2B, FST, DACT1, INHBA, VEZF1, IFIT1, MAGEA1, RHOB, KLF13, LYST, PHLDA1, ISG15, SLC19A2, RRAGD,
RASSF2, CRISP3, PDGFRA, RASGRP1, CFAP298, ABAT, FABP5, PLCL1, AKAP12, PRKCQ, ANPEP, TIMM8B, CLC, NUTF2, NCAM1, QDPR, ATP5ME, GOLGA8A, ATP2A3, LAMP5, FEZ1, NCOA1, ZNF281, ERBB4, COL9A3,
IFIT2, MXRA7, CRYAB, CXCL12, AKR7A3, EMX2, ALDH1A1, PITPNC1, SFRP4, KCNJ16, MUC2, KLF2, GYG1, SPATS2L, KRT8, KRT18, RPA3, LGALS1, MGAM, MYB, JPT1, TOR1A, IL17RB, AASDHPPT, CDH2,
ENPEP, TCN1, PCOLCE2, PDZK1, JMJD1C, BDH2, IFI27, MAGEA6, SEMA6A, TPPP3, GRB14, THBS1, DDX21, PSMB10, THY1, REV3L, TRIM8, VCAN, ARHGAP32, PCP4, CDC20, EDN3, PLAT, ME2, GREM1,
IFIT5, CRISPLD2, MAGEA3, ENTPD1, CHD7, PLSCR1, ACAA2, MX1, AHCY, LTF, SCGB2A2, LEF1, PROM1, MUC5B, NUSAP1, TOR1AIP1, CTSZ, GAD1, SLIRP, ANXA5, SERPINA1, S100P, DEFA5, TSPAN5, MS4A3,
ACAT1, TFF3, MNAT1, DICER1, QKI, MAGEA12, FABP6, ABHD2, SMAD7, MTA1, ASRGL1, LSM5, GNAS, ZNF516, FCER1G, SOBP, DHRS2, BANP, SNRPG, RHOBTB3, CEACAM6, HEY2, ATP5F1E, CHSY1, REG1B,
PVALB, FABP7, PLIN2, LCN2, POLR2I, STX18, MT1HL1, GLB1L2, MT1G, MT1E, KLF6, TLR4, PPIF, MT1H, IGFBP5, MT1X, EFHD1, LMCD1, FGFR3, DAAM2, MT3, CILP, ALDH1A2, PLEKHJ1, SLC47A1,
PPP2R1B, ANK2, CHN2, TFF1, DMXL2, ANO1, RBBP8, HPRT1, BBOX1, PGAM1, PFKFB3, XAF1, PPP1R16B, RCAN1, NADK, SCUBE2, SLC2A10, HNRNPL, MB, CTSO, THBS2, REG3A, ECM1, DDHD2, KAT6B,
DACH1, OAS2, MT1F, TGIF1, REG1A, AKR7A2, LMO2, IRF9, CPB1, SAMSN1, OLFM4, ZNF586, MTCL1, PURA, SCGB2A1, ASPN, EVI2A, KCNE4, PLTP, MT2A, TYMS, HEY1

Down-regulated or lower (243):
TMEM100, HSPB8, NEFH, NDRG1, ROBO1, PSMD2, FOCAD, RGS20, RSL1D1, CNIH4, EPPK1, CITED2, MICU2, USP7, NRN1, TMPRSS4, DEFB4A, COCH, GSDME, PCSK1, CRYBG1, OSMR, EFNA5, OS9, MTHFD2,
DNAJB1, YPEL5, CHAC1, RNF128, PACSIN2, IL20RA, NID2, ASS1, IGSF1, ELAVL4, CLIC4, FLG, SHROOM2, IL18, VLDLR, TIMM9, RPS6KA1, RNF167, LAMP3, STMN2, SNX7, EMP2, PSPH, TFRC, RIMS3,
RNASET2, TENT5A, ITGB1, CAMK2N1, CD55, GAL, KCNN4, CCNB2, TM4SF1, COG7, VPS28, NPY, SLC22A3, KDM5D, SDC1, CALCOCO2, HOXB13, LAMB3, TSPAN8, TRIM16, CAV1, CCL20, STUB1, RTN1, GNPTAB,
FUS, TUBB6, CSRP1, SYBU, PKP1, RNH1, EPS8, EFEMP1, AP2M1, GPX3, NAV2, KLK2, MPZL2, EPHA3, SELENOP, ALDH2, EIF1AY, MATN2, GBP2, HEBP1, PCSK2, TMEM164, TSPYL2, TMEM255A, PAEP,
TUFT1, TSPO, NFE2L3, STEAP3, CHGA, ACTB, TMEM45A, CDSN, AKR1B10, SCEL, AIM2, SCGB1A1, ATP1A1, IDO1, GJA1, MALL, ITGA3, BCL11B, PBK, RAB40B, NECTIN3, LRRC1, FERMT1, BCAT1, KIF23,
PTGDS, PHLDA2, ADGRG2, ECT2, DPP4, IGSF3, CWH43, CFTR, CCK, GBP1, RAD23B, LMO3, SERPINB3, POF1B, SHB, SLC6A14, CHI3L1, KRT17, NEDD4L, SULT1C2, ACTL6A, ODC1, WNT5A, TUBA4A, SFTPA2,
GANAB, ACOT9, CD99, OLFM1, REEP1, JAK1, CAV2, PLXND1, CSGALNACT1, WFDC1, AK1, BASP1, CPE, STX1A, PARM1, DSC1, UFM1, APOC1, ATP11B, FGG, SUV39H1, TMEM35A, PPL, SPAG1, SERPINB4,
PIR, ANOS1, MAP7, CLDN1, VCP, SPTSSA, FZD6, ELOVL5, CUL4B, OPN3, KLK3, KRT16, KHDRBS3, LYPD3, TGM2, CORO2A, LUM, CDK14, CXCL9, TARP, KLHDC2, BMI1, SEMA3C, PIEZO2, ZNF750,
CXCL13, DEGS1, SNX13, ADARB1, C3, LY75, NELL2, PIEZO1, MYBL1, TOP2A, RALGDS, UCHL1, TIMP4, NDNF, PITX2, DNAJA3, ARHGAP29, GULP1, GPC4, SFTPD, DEXI, MET, TMPRSS2, PARVA, ABCG2,
LGR4, HPGDS, ELOVL4, NVL, HSPB1, ABCC3, SFTPB, BCL11A, CALML5, CDIPT, STK26, MCCC1, YIPF6, MECOM, PLS3, FBXO28, CKAP2, CD46

Gene list: BML-286
